Organism: Homo sapiens
Source: Enrichr library LINCS L1000 Chem Pert
Set type: genes differentially expressed after treatment with a drug or compound
Resource: https://clue.io/

Up-regulated or higher (162):
ABCA5, ABCA6, ACKR4, ACSBG1, ACTG1, ADCY2, ADCYAP1, ADH5, AKR1B1, ALG8, ALMS1, ALOX5AP, ALX3, ANP32A, AP2S1, APBB2, APEH, APOE, AQP1, ARHGAP33, ARHGAP35, ARID5B, ARRB2, ASAP3, ASIC2,
ASMT, ASMTL, ASPH, ASRGL1, ATF5, ATP11A, ATP1A1, ATP2B1, ATP2C1, ATP6V0C, ATXN10, ATXN2L, BCKDK, BCL10, BCLAF1, BCR, BRD2, BRWD1, C11orf71, C5, CA4, CACNG4, CACNG5, CAP2, CAPN10,
CARMIL1, CASP1, CCDC40, CCDC59, CCKAR, CCL18, CCL25, CCR9, CD163, CDH3, CDH4, CEP72, CEP76, CEP85, CETN2, CHD8, CHMP1B, CHRNA9, CLDN7, CLN8, CNPY2, COIL, COL10A1, COL1A1, COL8A2,
COPS8, COQ8A, COX16, CPD, CPN2, CRBN, CREB1, CYP3A43, DBP, DDB1, DHRS12, DNMT3L, DR1, DRD2, DYNC2LI1, EDA2R, EIF1AX, EMC7, EN1, EZH2, FAIM, FAM149B1, FBXL12, FBXO11, FFAR2,
GABRA3, GABRB3, GAPDH, GLP2R, GPR22, GRM5, GUCY1B1, GULP1, HADH, HCRT, HDAC6, HEMK1, HIGD1B, HIGD2A, HNF4G, HSD17B11, IKBKB, IKBKE, IL6ST, ITGA7, ITGA8, JPT2, JUN, KCTD5, KERA,
LAP3, LARP1, LOXL3, MAIP1, MEAK7, MNAT1, MRPL11, NOS3, NOTCH1, NPAS2, NPC1, NPRL3, NQO2, PAIP1, PAX4, PHKB, PLCE1, PLXDC1, PPIL2, PRCP, REG1CP, RFX1, SH3BP5, SLC5A6, SMNDC1,
SNCA, SOX11, ST6GAL1, TAF6, TBC1D1, TCERG1, TRIM13, UBE2C, UBQLN2, UTP14A, UTP25, XBP1

Down-regulated or lower (66):
AADAC, ACAA1, AGGF1, AHCYL2, ALDH9A1, ALDOA, ANAPC5, APAF1, APPBP2, ARL1, ARMH3, ASB4, ATP8B4, B3GALT1, BCL6, CADM4, CALY, CAMSAP2, CASP3, CBX8, CCND3, CLDN11, CLEC1B, CLEC7A, COG7,
CPD, CTSE, CYB561, DEGS1, DHX16, EED, EIF5A, FZD7, GART, GAS2, GAS7, GFPT1, GNRHR, GYG2, H2AC8, HLA-DQB1, HROB, HS3ST1, HSP90AB1, ICAM3, IDH3A, IL16, KIAA0319L, MAPKAPK2, MBD3,
NRAS, OXCT1, P2RY14, PHGDH, PPP1R7, PPWD1, PRKCI, RECK, RPN1, RXYLT1, SESN1, SNHG20, STAT3, TFDP1, TSR3, TUBB6

Set: CPC006 A549 6H-imd 0354-10.0
